# BI-3406_SW 1271

Organism: Homo sapiens
Source: Harmonizome dataset Tahoe Therapeutics Tahoe 100M Perturbation Atlas
Set type: drug perturbation
Association: gene-drug perturbation associations by differential expression of gene following drug perturbation
Measurement: gene expression by RNA-seq

BI-3406 perturbation in SW 1271 cell line (Tahoe Therapeutics)

Increased expression (100):
- HSP90B1 (heat shock protein 90 beta family member 1)
- HSP90AB1 (heat shock protein 90 alpha family class B member 1)
- CD44 (CD44 molecule (IN blood group))
- HSP90AA1 (heat shock protein 90 alpha family class A member 1)
- EEF2 (eukaryotic translation elongation factor 2)
- PTMA (prothymosin alpha)
- RACK1 (receptor for activated C kinase 1)
- RPS12 (ribosomal protein S12)
- TPI1 (triosephosphate isomerase 1)
- ENO1 (enolase 1)
- AKAP12 (A-kinase anchoring protein 12)
- LDHA (lactate dehydrogenase A)
- SRRM2 (serine/arginine repetitive matrix 2)
- ANXA1 (annexin A1)
- CNKSR3 (CNKSR family member 3)
- AHNAK (AHNAK nucleoprotein)
- VIM (vimentin)
- RPL23 (ribosomal protein L23)
- SVIL (supervillin)
- TPM3 (tropomyosin 3)
- BIRC3 (baculoviral IAP repeat containing 3)
- HLA-A (major histocompatibility complex, class I, A)
- POTEF (POTE ankyrin domain family member F)
- ANKRD28 (ankyrin repeat domain 28)
- MT2A (metallothionein 2A)
- FN1 (fibronectin 1)
- RPS27A (ribosomal protein S27a)
- SH3KBP1 (SH3 domain containing kinase binding protein 1)
- SCD (stearoyl-CoA desaturase)
- IGFBP3 (insulin like growth factor binding protein 3)
- ITGA2 (integrin subunit alpha 2)
- LOC112694756 (uncharaterized LOC112694756)
- HNRNPH1 (heterogeneous nuclear ribonucleoprotein H1)
- NPM1 (nucleophosmin 1)
- HSPA5 (heat shock protein family A (Hsp70) member 5)
- PABPC1 (poly(A) binding protein cytoplasmic 1)
- DDX5 (DEAD-box helicase 5)
- NFE2L1 (NFE2 like bZIP transcription factor 1)
- EXT1 (exostosin glycosyltransferase 1)
- RPS8 (ribosomal protein S8)
- TAF7 (TATA-box binding protein associated factor 7)
- B2M (beta-2-microglobulin)
- RPL4 (ribosomal protein L4)
- CCDC91 (coiled-coil domain containing 91)
- SQSTM1 (sequestosome 1)
- RPS6 (ribosomal protein S6)
- ANKRD11 (ankyrin repeat domain 11)
- MACF1 (microtubule actin crosslinking factor 1)
- AHR (aryl hydrocarbon receptor)
- RPL34 (ribosomal protein L34)
- FTL (ferritin light chain)
- TPM4 (tropomyosin 4)
- HSPD1 (heat shock protein family D (Hsp60) member 1)
- RPLP1 (ribosomal protein lateral stalk subunit P1)
- RPS14 (ribosomal protein S14)
- ANGPTL4 (angiopoietin like 4)
- SET (SET nuclear proto-oncogene)
- EPB41L2 (erythrocyte membrane protein band 4.1 like 2)
- HNRNPU (heterogeneous nuclear ribonucleoprotein U)
- ZMYND8 (zinc finger MYND-type containing 8)
- MARCHF4 (membrane associated ring-CH-type finger 4)
- YBX1 (Y-box binding protein 1)
- RPS23 (ribosomal protein S23)
- SERINC3 (serine incorporator 3)
- SRSF3 (serine and arginine rich splicing factor 3)
- PDIA3 (protein disulfide isomerase family A member 3)
- FXR1 (FMR1 autosomal homolog 1)
- PKM (pyruvate kinase M1/2)
- RPL12 (ribosomal protein L12)
- CALM2 (calmodulin 2)
- PNISR (PNN interacting serine and arginine rich protein)
- OPTN (optineurin)
- BRD2 (bromodomain containing 2)
- NKD1 (NKD inhibitor of Wnt signaling pathway 1)
- CANX (calnexin)
- GOLIM4 (golgi integral membrane protein 4)
- RPS13 (ribosomal protein S13)
- DNAJB1 (DnaJ heat shock protein family (Hsp40) member B1)
- CORO1C (coronin 1C)
- SFPQ (splicing factor proline and glutamine rich)
- ZFP36L1 (ZFP36 like 1 zinc finger CCCH-type)
- UBC (ubiquitin C)
- LAPTM4A (lysosomal protein transmembrane 4 alpha)
- SMURF2 (SMAD specific E3 ubiquitin protein ligase 2)
- RPL11 (ribosomal protein L11)
- TIMP1 (TIMP metallopeptidase inhibitor 1)
- HPCAL1 (hippocalcin like 1)
- LIMA1 (LIM domain and actin binding 1)
- CDK6 (cyclin dependent kinase 6)
- DNAJC3 (DnaJ heat shock protein family (Hsp40) member C3)
- CALR (calreticulin)
- ABTB2 (ankyrin repeat and BTB domain containing 2)
- MMAB (metabolism of cobalamin associated B)
- RPS4X (ribosomal protein S4 X-linked)
- MAP1B (microtubule associated protein 1B)
- CAP1 (cyclase associated actin cytoskeleton regulatory protein 1)
- FTH1 (ferritin heavy chain 1)
- ALCAM (activated leukocyte cell adhesion molecule)
- RPL37A (ribosomal protein L37a)
- DNAJA1 (DnaJ heat shock protein family (Hsp40) member A1)

Decreased expression (100):
FNDC3B, GAPDH, ZC3HAV1, TAS2R14, GLS2, SPAG9, RBM39, N4BP2L2, ITCH, SNX14, ZNF292, POLR2A, MCTP1, FNDC3A, USP34, TAF1D, NEDD4, IMMP2L, YAP1, RIGI, OSMR, BHLHE40, WNK1, FLNB, TANC2,
NAV2, CAPRIN2, NAMPT, DNER, UACA, PRELID2, RBM25, TM4SF1, PBX3, MBD5, TRA2A, RABGEF1, TBC1D5, NUFIP2, NCOR1, PRKCA, UMAD1, PICALM, FAM13B, TRPC4AP, ARID2, KCNMA1, ARIH1, STK24, SMC4,
AGAP1, TBL1XR1, R3HDM1, ATG7, NCOA1, SEPTIN7, PHF21A, IFRD1, CNOT2, SMYD3, PRKCE, TPX2, BIRC6, RBPJ, CDCP1, NBAS, CDKAL1, FMN1, HOOK2, QKI, PHIP, SIPA1L3, ARHGAP26, CKAP5, PDSS2,
HELZ, G3BP1, VEZT, DTNA, PHLDB2, ZNF207, AKAP10, NCEH1, RSBN1, SGO2, MEF2A, IL1RAP, CRIM1, HDAC9, AKAP13, KLF7, PAFAH1B1, MTHFD1L, SAMD4A, PCCA, FUS, MARK3, EIF2S2, MARCHF6, ANO6
